BRD-K38012662_2-bromo-N-[3-(propionylamino)phenyl]benzamide_A375_24.0_h_10.0_um
Homo sapiens, Harmonizome dataset LINCS L1000 CMAP Signatures of Differentially Expressed Genes for Small Molecules

Set type: small molecule perturbation
Association: gene-small molecule associations by differential expression of gene following small molecule perturbation
Measurement: gene expression by L1000 assay

Increased expression (35):
CHI3L1, TNC, VEGFA, LIMS1, DUSP22, IGFBP2, VAMP8, MAMLD1, SCRG1, H1-0, KHDRBS3, IGFBP5, PHYH, SERPINB9, DOK5, MTSS1, ALDH2, LEF1, EIF5B, SELENOP, PDLIM5, KRT7, DYRK3, ESR1, ELANE,
TNFSF10, CLU, RRAGD, THBD, NTS, GATM, SERPINB1, F5, 1060P11.3, TPD52L1

Decreased expression (48):
- LY6E (lymphocyte antigen 6 family member E)
- TGFBR2 (transforming growth factor beta receptor 2)
- PDLIM3 (PDZ and LIM domain 3)
- ARNT2 (aryl hydrocarbon receptor nuclear translocator 2)
- CADM1 (cell adhesion molecule 1)
- CTSK (cathepsin K)
- GREM1 (gremlin 1, DAN family BMP antagonist)
- SPARC (secreted protein acidic and cysteine rich)
- RGS5 (regulator of G protein signaling 5)
- ABCA8 (ATP binding cassette subfamily A member 8)
- PAPSS2 (3'-phosphoadenosine 5'-phosphosulfate synthase 2)
- LIMCH1 (LIM and calponin homology domains 1)
- ENC1 (ectodermal-neural cortex 1)
- CD36 (CD36 molecule (CD36 blood group))
- RELN (reelin)
- ID3 (inhibitor of DNA binding 3)
- HSPH1 (heat shock protein family H (Hsp110) member 1)
- FBLN1 (fibulin 1)
- LPAR1 (lysophosphatidic acid receptor 1)
- TCIM (transcriptional and immune response regulator)
- COL3A1 (collagen type III alpha 1 chain)
- ALCAM (activated leukocyte cell adhesion molecule)
- HSP90AB1 (heat shock protein 90 alpha family class B member 1)
- COCH (cochlin)
- MMD (monocyte to macrophage differentiation associated)
- ITPR1 (inositol 1,4,5-trisphosphate receptor type 1)
- TFPI2 (tissue factor pathway inhibitor 2)
- DPYSL2 (dihydropyrimidinase like 2)
- FASN (fatty acid synthase)
- GPRC5A (G protein-coupled receptor class C group 5 member A)
- ADH1B (alcohol dehydrogenase 1B (class I), beta polypeptide)
- ID1 (inhibitor of DNA binding 1)
- DCN (decorin)
- ACTG2 (actin gamma 2, smooth muscle)
- FABP4 (fatty acid binding protein 4)
- PDGFRL (platelet derived growth factor receptor like)
- FN1 (fibronectin 1)
- ELF3 (E74 like ETS transcription factor 3)
- FILIP1L (filamin A interacting protein 1 like)
- FSD1 (fibronectin type III and SPRY domain containing 1)
- MAOA (monoamine oxidase A)
- MPZL2 (myelin protein zero like 2)
- HBB (hemoglobin subunit beta)
- TUBA1A (tubulin alpha 1a)
- SEMA3C (semaphorin 3C)
- DKK3 (dickkopf Wnt signaling pathway inhibitor 3)
- EXPH5 (exophilin 5)
- SELENOW (selenoprotein W)
